CRCGN015_MCF10A_48H:O24
Homo sapiens, Harmonizome dataset Carcinogenome Chemical Perturbation Carcinogenicity Signatures

acetamide 11.67 um perturbation at 48 h in MCF10A (Carcinogenome)

Set type: small molecule perturbation
Association: gene-small molecule perturbation associations by differential expression of gene following small molecule perturbation
Measurement: gene expression by L1000 assay

Increased expression (17):
ANO10, DNAJB2, CHMP6, EVL, ABCF3, SNX11, USP6NL, GATB, SLURP1, IVL, EIF2B5, JMJD7, LRRC8D, MTA1, MAP7D1, PARVB, LAMTOR3

Decreased expression (6):
- CCNB1 (cyclin B1)
- WNT2 (Wnt family member 2)
- BBOF1 (basal body orientation factor 1)
- TRIM8 (tripartite motif containing 8)
- AK6 (adenylate kinase 6)
- GCLC (glutamate-cysteine ligase catalytic subunit)
